LJP007 HA1E 24H-dinaciclib-1.11
Homo sapiens, Enrichr library LINCS L1000 Chem Pert

Set type: genes differentially expressed after treatment with a drug or compound
Resource: https://clue.io/

Up-regulated or higher (147):
ABCA1, ADD3, ADH1B, ALCAM, ALDH5A1, ANOS1, AOC3, APLP2, APOBEC3G, ATF3, ATP10B, ATP2C1, BBX, BSCL2, BTG2, C3, C7, CADM1, CCL5, CCL8, CD320, CD8A, CETN2, CFD, CLCN3,
CLU, COL18A1, COL4A5, COL4A6, CPD, CRTAP, CSTA, CTSC, CTSO, CTSZ, CXADR, CXCL10, CXCL13, CXCL9, CYP4B1, DDOST, DDX3Y, DMTF1, DUSP1, DYNLT3, EDNRA, EGFL6, EGR1, EIF5A, ENPP2,
ETV1, FBLN1, FCER1G, FGFR3, FMO2, FOLR1, FOS, FOSB, FOXF1, GALNT12, GLUL, GRN, GUSBP3, GZMA, GZMB, H1-2, HGF, HLA-DQA1, HSP90B1, IDO1, IER3, IFI30, IFITM1, IFITM2, IFT57,
IL6ST, IL7R, KCNJ2, KRT19, LAMP2, LAMP3, LGALS3BP, LRRC17, LTBP1, LY6E, MAN2B1, MAOA, MDFIC, MEIS1, MEIS2, METRN, MMP9, NKG7, NR4A1, NR4A2, NRP1, NTS, OLR1, PERP, PIGT,
PLAT, PLD3, PRF1, PRKAR2B, PRSS21, PSMB9, PTGDS, PTPRC, RABGAP1L, RAI2, RGS5, RHOBTB3, RPS4Y1, RSAD2, RTN1, SAMHD1, SCARB2, SCD5, SCPEP1, SEL1L3, SELENBP1, SELENOP, SERPINF1, SERPING1, SLC16A6,
SLC6A8, SLIT2, SMA4, STC1, SUSD4, SYT1, TBC1D9, TDO2, TFPI, TGM2, TMEM158, TMSB15A, TNFSF10, TRBC1, TTC3, TUSC3, TXNIP, TYROBP, VAMP7, XAF1, YME1L1, ZBTB38

Down-regulated or lower (130):
DNAJB1 SOX9 WDR45B PSMG1 USP22 KRT14 PACSIN2 BCL2A1 NAV2 VAPA IGFBP5 KRT7 KLK5 KRT6B CRYAB BBOX1 IDI1 ZDHHC6 PNP CDK1 PCLAF PSD3 RAN CLTA WSB1
GABRP SPINK1 JMJD6 MARCKS XIST PDE4B PFKP SERPINB5 PLK1 SMAD7 TMX4 INSIG1 TNFRSF11B PROM1 HMGCS1 SERPINB2 NXN RAE1 CCT5 ACTA1 GLOD4 VPS37B FZD7 CXCL14 MCM3
DLGAP5 CEP55 SYNCRIP TENT4A CCNA2 BAG3 SRSF2 SLC7A1 CEACAM5 IER5 FHL2 U2AF1 CALML5 TUBB3 CCNB2 LTF SWAP70 NTRK2 HMOX1 MKI67 ITPKB CENPU UBE2C UGT2B17 HSPA8
FSCN1 KLK6 NUP62 PARP2 FOSL1 NUSAP1 TSPYL5 DCK KLK10 POU2AF1 SNX5 UAP1 FABP7 MACF1 USP1 NFIL3 NFIB TUBB4B SCRG1 S100P TUBA4A CRCT1 TIMM9 MYBPC1 TXLNA
NOP56 IRS2 NRN1 HOXC10 RNPS1 CDC20 PLPP3 GLS SMC1A UPP1 HNRNPA1 IGFBP4 PUF60 GINS2 GINS1 TYMS HOXA10 CDC42EP3 COMP RFC3 IVNS1ABP PEG10 HSPH1 CD24 LDLR
PTX3 PCNA UBAP2 SRSF5 KLK11
